Organism: Homo sapiens
Source: Harmonizome dataset CM4AI KOLF21J CRISPRi Gene Perturbation Atlas
Set type: gene perturbation
Association: gene-gene perturbation associations by differential expression of gene A following perturbation of gene B
Measurement: gene expression by RNA-seq

Increased expression (246):
MS4A4E HEY1 CDH17 AGAP4 KCNE2 SLC28A2 RBM20 TMPRSS4 BAAT GATA1 TTC16 ACKR1 RNF151 P2RY13 OR2A12 KCTD21 KCNG2 TXLNB CAPN9 LDHC FAM151A GBP4 NOTCH2NLB PLPP4 SMIM17
TSHZ3 HSD3B2 NFAM1 NRGN ZC3H11B PDE7B MUC5B SLC25A41 C8orf48 GNLY OR8A1 IL22RA1 C5orf46 PGAM4 ZFP57 PRODH2 RASSF10 CLEC19A PITX2 NEU4 MYOM3 ATOH8 HIC1 VSX1 HLA-DRB5
C9orf152 MRC1 PTGER3 C3orf22 CLEC14A DRP2 KCNU1 TRPV6 ANKRD34A SLC39A2 KCNRG SLC9C2 SMCO3 TMEM121 CATSPERH ZAR1 CLDN14 MGAT4D RD3 KRT86 COXFA4L3 ANO3 ABCC12 DOK7 STING1
TBXT LITAFD FAM237A ADAMTSL4-AS2 CPNE8-AS1 LOC124902436 LY6L IQCN CATSPERZ AJM1 SPATA25 GATA4 FPR2 USH1G GLP2R LAPTM5 LURAP1L SOX1 ZACN CHRNG LIPH PVRIG RGS9BP LTB PCDHGC4
CAPN8 TACR2 OR2L2 TLR8 ZNF575 GGT5 PRB4 OR51G2 ITGA8 EMILIN1 KISS1 IL19 BAHCC1 C16orf78 KLF2 C2orf66 TIGD6 SPATA31E1 CXCR2 CD27 BTNL9 ZNF541 EXTL1 OR56A4 AKR1B10
KCNK3 C20orf144 HK3 UTS2B ITGAD GOLGA8N TEX26 CLEC18B SERPINB2 NKX6-2 NXF2B CYTH4 DCT PSG6 SLC38A3 SOSTDC1 GPR62 SCNN1B ITGB2 PAPOLB CHIT1 GNG3 C9orf57 EIF3CL PPP1R3G
PATE2 POTEI LST1 CARNS1 PSORS1C1 ABCA13 SNTN DBX2 RGR DAPP1 NLRP3 KCNK15 CHAT GLT6D1 OR51I2 DNAH8 ARHGEF38 MMD2 TUBA8 KCNK12 B3GNT5 RCC1 PAM16 UBE2L6 MRPS11
CYB5R1 PRP4K ANKRD39 MFF EIF3G ABCA2 SLC10A7 MIS18A SCN9A PIM1 TSPAN10 STAM HCN1 ACTN1 SRCAP TSLP PRSS8 TCTN3 PQBP1 SMAD9 XKR7 LYSMD2 VPS37D PEMT SHROOM2
CYP27C1 FDPS PRPH2 CANX ARPC1B RTBDN TYK2 LFNG ADCK2 COL9A2 NELL1 LINC02798 UNC5A GDPD4 ABI3 SPAAR LGR5 TSNAXIP1 POM121C POLR2J2 DRD4 RPS27 ADM5 C4orf50 IL1RAP
MAGOH TTLL7 IP6K1 FBXL3 PTPN1 TMED3 COL4A5 MRPL4 MEA1 COL11A2 CTPS2 TMEM161B TRAF3IP2 SIVA1 REDIC1 WDR33 CUL1 FAHD1 PDHX C1orf216 CYFIP1

Decreased expression (116):
CD36, PCDH9, TENT5D, CSNK2A3, TOR3A, C22orf15, TNMD, MST1, FCMR, DES, TEX53, RAB36, MAP1LC3C, SLCO1C1, MS4A15, ADTRP, SPNS2, ADRB2, FOXJ1, PTK6, TBX20, GOPC, TAL2, HHEX, TRPV5,
RPA4, CCN5, S100A14, MAB21L1, GOLGA6L7, DUSP29, SLC46A2, ZGLP1, SMPD3, F10, CCDC177, GAGE10, OR52N5, C11orf91, PKHD1L1, KLF11, GRAMD4, LAMB1, TIGD5, CCDC136, EFCAB6, LCP1, MCMBP, LRRC57, C8orf34,
STK25, ASPNAT, CYP4X1, MANEA, MSH4, DUSP2, GDF5, WNK4, ADRA1D, KCNK13, PLEKHO1, MXRA8, GSK3A, ZBTB47, WDTC1, RERG, NUCB1, PPM1J, GM2A, HEPH, TPP2, ARHGEF11, TAX1BP3, GPR82, TMSB15A,
PRXL2C, TAF4, DDHD1, ZDBF2, OGFRL1, UNC79, ST3GAL4, TRAF4, PCDHGA8, KCNQ3, LUC7L, SCP2, SH2D7, COL8A1, ZBTB41, TAF1D, SLC25A45, SRRM4, PCOLCE2, PYCR3, OBI1, MAF1, DAPK1, STRBP, GRAMD2A,
PRR36, MIMS1, AIFM3, ZSCAN22, DCST2, UPK1B, CBFA2T3, PARS2, PRPF19, CZIB, COX8A, EGFLAM, RFXANK, PPP1R3B, TMEM41B, CCDC102A

Gene list: POTEE
POTE ankyrin domain family, member E.  (NCBI Entrez Gene Database, 445582)
